BRD-K55187425_ON-01910_HCC515_24_h_3.33_um
Homo sapiens, Harmonizome dataset LINCS L1000 CMAP Signatures of Differentially Expressed Genes for Small Molecules

Set type: small molecule perturbation
Association: gene-small molecule associations by differential expression of gene following small molecule perturbation
Measurement: gene expression by L1000 assay

Increased expression (36):
1060P11.3, ADD3, APOD, AURKA, CCL18, COCH, DKK1, DMAC2L, DPYSL2, FHL1, FLI1, FOSL1, GIMAP6, HDGFL3, HSPA2, IER5, IGF2BP3, KCNMA1, KIF14, LAMC2, MAGEA3, MAN1A1, MICB, OSR2, PHYH,
PRKCH, RBP4, RELB, RPL37A, SDC2, SLC2A5, SLC7A7, TMSB15A, TPM1, TTN, TXNL4B

Decreased expression (39):
- KCTD12 (potassium channel tetramerization domain containing 12)
- EFS (embryonal Fyn-associated substrate)
- CYB5A (cytochrome b5 type A)
- C3 (complement C3)
- ABCC3 (ATP binding cassette subfamily C member 3)
- TOM1L1 (target of myb1 like 1 membrane trafficking protein)
- ECHDC2 (enoyl-CoA hydratase domain containing 2)
- MTCL1 (microtubule crosslinking factor 1)
- GPX1 (glutathione peroxidase 1)
- LGALS3BP (galectin 3 binding protein)
- SCNN1A (sodium channel epithelial 1 subunit alpha)
- KAZN (kazrin, periplakin interacting protein)
- PLAT (plasminogen activator, tissue type)
- PLAAT4 (phospholipase A and acyltransferase 4)
- XIST (X inactive specific transcript)
- GDF15 (growth differentiation factor 15)
- LTBP3 (latent transforming growth factor beta binding protein 3)
- LRIG1 (leucine rich repeats and immunoglobulin like domains 1)
- MINDY1 (MINDY lysine 48 deubiquitinase 1)
- DDIT4 (DNA damage inducible transcript 4)
- ATP6V0E2 (ATPase H+ transporting V0 subunit e2)
- IGL (immunoglobulin lambda locus)
- BST2 (bone marrow stromal cell antigen 2)
- SLC6A8 (solute carrier family 6 member 8)
- IGKC (immunoglobulin kappa constant)
- IFITM1 (interferon induced transmembrane protein 1)
- LYZ (lysozyme)
- SEL1L3 (SEL1L family member 3)
- CFB (complement factor B)
- FIS1 (fission, mitochondrial 1)
- GRB14 (growth factor receptor bound protein 14)
- H4C3 (H4 clustered histone 3)
- TMT1A (thiol methyltransferase 1A)
- BCL6 (BCL6 transcription repressor)
- FLRT2 (fibronectin leucine rich transmembrane protein 2)
- BEX1 (brain expressed X-linked 1)
- RFNG (RFNG O-fucosylpeptide 3-beta-N-acetylglucosaminyltransferase)
- PDZK1IP1 (PDZK1 interacting protein 1)
- SPOCK2 (SPARC (osteonectin), cwcv and kazal like domains proteoglycan 2)
